Organism: Homo sapiens
Source: Harmonizome dataset LINCS L1000 CMAP Signatures of Differentially Expressed Genes for Small Molecules
Set type: small molecule perturbation
Association: gene-small molecule associations by differential expression of gene following small molecule perturbation
Measurement: gene expression by L1000 assay

Increased expression (111):
- STK26 (serine/threonine kinase 26)
- ZEB2 (zinc finger E-box binding homeobox 2)
- CXCL13 (C-X-C motif chemokine ligand 13)
- IDO1 (indoleamine 2,3-dioxygenase 1)
- FOSL1 (FOS like 1, AP-1 transcription factor subunit)
- ANKRD10 (ankyrin repeat domain 10)
- PIK3R1 (phosphoinositide-3-kinase regulatory subunit 1)
- RNMT (RNA guanine-7 methyltransferase)
- EREG (epiregulin)
- SCRIB (scribble planar cell polarity protein)
- BHLHE40 (basic helix-loop-helix family member e40)
- ZMAT3 (zinc finger matrin-type 3)
- SPEN (spen family transcriptional repressor)
- COL11A1 (collagen type XI alpha 1 chain)
- GATA2 (GATA binding protein 2)
- TNFAIP2 (TNF alpha induced protein 2)
- MLEC (malectin)
- TNFAIP8 (TNF alpha induced protein 8)
- TPST2 (tyrosylprotein sulfotransferase 2)
- PRDX2 (peroxiredoxin 2)
- SAMD4A (sterile alpha motif domain containing 4A)
- ANXA3 (annexin A3)
- SOWAHC (sosondowah ankyrin repeat domain family member C)
- PHLDA2 (pleckstrin homology like domain family A member 2)
- SOX9 (SRY-box transcription factor 9)
- SLC1A3 (solute carrier family 1 member 3)
- STAT5B (signal transducer and activator of transcription 5B)
- DACH1 (dachshund family transcription factor 1)
- BMP2 (bone morphogenetic protein 2)
- TMC5 (transmembrane channel like 5)
- HEBP1 (heme binding protein 1)
- EFNB2 (ephrin B2)
- ARL4A (ARF like GTPase 4A)
- HSPH1 (heat shock protein family H (Hsp110) member 1)
- GADD45A (growth arrest and DNA damage inducible alpha)
- PLTP (phospholipid transfer protein)
- GCLC (glutamate-cysteine ligase catalytic subunit)
- ZNF195 (zinc finger protein 195)
- CCND1 (cyclin D1)
- PDIA5 (protein disulfide isomerase family A member 5)
- FBLN1 (fibulin 1)
- ZNF91 (zinc finger protein 91)
- CCL20 (C-C motif chemokine ligand 20)
- KLK3 (kallikrein related peptidase 3)
- PLEKHF2 (pleckstrin homology and FYVE domain containing 2)
- DUSP7 (dual specificity phosphatase 7)
- PPID (peptidylprolyl isomerase D)
- CDK5R1 (cyclin dependent kinase 5 regulatory subunit 1)
- MMP10 (matrix metallopeptidase 10)
- CELF2 (CUGBP Elav-like family member 2)
- CCL2 (C-C motif chemokine ligand 2)
- MME (membrane metalloendopeptidase)
- SACS (sacsin molecular chaperone)
- MAF (MAF bZIP transcription factor)
- VDAC1 (voltage dependent anion channel 1)
- EIF4B (eukaryotic translation initiation factor 4B)
- TDG (thymine DNA glycosylase)
- CHERP (calcium homeostasis endoplasmic reticulum protein)
- RALGDS (ral guanine nucleotide dissociation stimulator)
- FAT1 (FAT atypical cadherin 1)
- DNTTIP2 (deoxynucleotidyltransferase terminal interacting protein 2)
- IL32 (interleukin 32)
- RNF6 (ring finger protein 6)
- SESN1 (sestrin 1)
- CCL18 (C-C motif chemokine ligand 18)
- CFB (complement factor B)
- GLUL (glutamate-ammonia ligase)
- AMD1 (adenosylmethionine decarboxylase 1)
- PLK2 (polo like kinase 2)
- LYST (lysosomal trafficking regulator)
- PUS7 (pseudouridine synthase 7)
- IL18 (interleukin 18)
- GSTT1 (glutathione S-transferase theta 1)
- XIST (X inactive specific transcript)
- TERT (telomerase reverse transcriptase)
- PPIG (peptidylprolyl isomerase G)
- MXRA5 (matrix remodeling associated 5)
- TLCD3A (TLC domain containing 3A)
- GUCY1A1 (guanylate cyclase 1 soluble subunit alpha 1)
- SELENOP (selenoprotein P)
- RPIA (ribose 5-phosphate isomerase A)
- CCL13 (C-C motif chemokine ligand 13)
- ZFP36L2 (ZFP36 like 2 zinc finger CCCH-type)
- TRMT1 (tRNA methyltransferase 1)
- FAM30A (family with sequence similarity 30 member A)
- SLC6A8 (solute carrier family 6 member 8)
- ATP6V0E2 (ATPase H+ transporting V0 subunit e2)
- 1060P11.3
- PRR7 (proline rich 7, synaptic)
- KLF4 (KLF transcription factor 4)
- SPTLC2 (serine palmitoyltransferase long chain base subunit 2)
- MYC (MYC proto-oncogene, bHLH transcription factor)
- POLR1D (RNA polymerase I and III subunit D)
- PPIF (peptidylprolyl isomerase F)
- ACKR3 (atypical chemokine receptor 3)
- SCML1 (Scm polycomb group protein like 1)
- PALLD (palladin, cytoskeletal associated protein)
- LCP1 (lymphocyte cytosolic protein 1)
- MAFB (MAF bZIP transcription factor B)
- RSL1D1 (ribosomal L1 domain containing 1)
- GPR88 (G protein-coupled receptor 88)
- PDE4DIP (phosphodiesterase 4D interacting protein)
- PSTPIP2 (proline-serine-threonine phosphatase interacting protein 2)
- LTF (lactotransferrin)
- BHLHE41 (basic helix-loop-helix family member e41)
- UTP3 (UTP3 small subunit processome component)
- COXFA4L2 (cytochrome c oxidase hypoxia associated subunit FA4L2)
- SLC16A1 (solute carrier family 16 member 1)
- CXCL14 (C-X-C motif chemokine ligand 14)
- DSP (desmoplakin)
- STX3 (syntaxin 3)

Decreased expression (180):
ENPP1, SLC16A4, TXNDC9, PSIP1, CCNB2, JPT1, TMPO, NIBAN1, PRC1, TTK, IGFBP4, SLC38A2, TFPI2, LY96, LCN2, ADGRG2, HOXC6, NR2F2, NPTX1, BUB1, HSPA2, FGB, CADPS2, GALC, TEX10,
BRCA1, MGLL, TIAM1, LPAR6, TIMP1, HMMR, CDKN3, CENPE, WIPF1, NMI, APOBEC3B, CDC25C, CXCL12, ID4, CA12, AGR2, LGR4, STMN1, PTTG1, SPC25, CIT, IFI16, NRP1, VTCN1, MAPK13,
BNIP3L, DCN, CARHSP1, ID1, TPM1, AKR1C2, KIF4A, MKI67, PON3, ADI1, NEK2, DEPDC1, HMGB2, AKAP13, HSD17B11, ISG15, HPGD, KLHDC2, SORL1, HLA-DQA1, FST, BIRC5, GLRX, PSAT1, UBE2C,
KPNA2, ADAM10, ANXA1, EMP2, CENPA, RCBTB2, RDX, GLDC, GTPBP8, SLC26A2, HMGB3, IFI6, PEG10, OAS1, PADI2, LGALS1, TUBB4B, TMEM50A, DLC1, AKR1C1, CENPF, DLGAP5, CEP15, ETV1, SMARCA1,
TPX2, TOP2A, CEP55, SMC2, AURKA, IGHM, PDE4B, DPYSL2, SRGN, MGP, NT5E, NCAPD2, KIF14, PLS3, NDC80, IFI44, SPAG5, NUSAP1, UGP2, KIF18A, S100P, CDC20, LXN, RHOBTB3, ATF5,
FOXM1, POLD4, APOD, GGH, KIF20A, CCNA2, POLE2, ECT2, KCNJ16, SH3BGRL, PBK, AQP3, HBB, PAPSS2, PIMREG, JCHAIN, ZEB1, AURKB, OIP5, HERPUD1, SMC4, PDE8A, SNAP25, GTSE1, AMIGO2,
ID3, KIF23, NCAPG, KIF11, IGHD, SGK1, NCAPH, NPTX2, RNASE4, PDGFC, SYT1, ASPM, DNAJC12, ID2, HJURP, IFI35, RGS2, GABBR2, PLK1, MX1, CDCA3, PSRC1, IGL, COL1A2, YKT6,
ANP32E, TUBA1A, IFIT1, CDK1, PIGB

Set: BRD-K72414522_AZD-5438_A549_24_h_3.33_um
